NDUFS5
Homo sapiens, Enrichr library LINCS L1000 CRISPR KO Consensus Sigs

Set type: genes differentially expressed after knockdown, knockout, mutation or overexpression of the named gene
Resource: https://maayanlab.cloud/sigcom-lincs/#/Download

Up-regulated or higher (244):
ABCF1, ABCF2, ACTA2, ACVR1B, ADGRG2, AHNAK, ALDH5A1, AP1S1, AQP3, ARIH1, ASRGL1, ATF3, ATF4, AZIN1, BAD, BAMBI, BCL2L1, BCL3, BEX3, BGN, BPGM, CA2, CANX, CARMIL1, CASP10,
CAV1, CAV2, CCK, CCL8, CCN2, CCNL2, CCP110, CD14, CES1, CHP1, CHRDL1, CHST2, CITED2, CLDN7, CLEC11A, COL1A2, COPS7A, CP, CRIP2, CRISP3, CRK, CTDSPL, CX3CL1, CXCL10, CXCL9,
CYP1A1, CYP4B1, DAPK1, DEPP1, DMD, DMXL2, DNAJA1, DNAJA3, DRAM1, DUSP5, EEF1A2, EIF2S3, EIF3D, EIF4B, EIF5A, ELF3, ENC1, ERG, ERLIN1, ESRP1, EXOC5, EZR, FAM222B, FBXW7, FCGR2A,
FGFR3, FOSB, FOXC1, FUS, FZD5, GABRP, GANAB, GBP2, GCLC, GDE1, GLUL, GPHN, GRAMD1C, GRB7, GTF2H4, HIPK1, HNRNPH1, HNRNPL, HNRNPM, HUWE1, IFRD2, INAVA, IRF1, IRS2, ITGA6,
ITGB3, IVNS1ABP, JOSD1, KDM7A, KLF5, KLHDC3, KLK10, KLK11, KRT19, LAPTM4B, LGALS3, LMNB1, LMO4, LPL, LTBP3, LY6E, MAX, MCM3AP, MCM4, MKRN1, MMP7, MMP9, MNAT1, MSMB, MTUS1,
MUC16, MUC4, MUC5B, MYBPC1, MYH10, MYOF, MYRF, MZB1, NARF, NBPF10, NCAPG2, NFKBIE, NLRP2, NPIPA1, NPM3, NPTXR, NUDC, NUDT4, NUTF2, OGT, PCDH9, PCTP, PDAP1, PFKFB3, PGD,
PHC1, PIM1, PLK1, PNN, PPL, PRPF4, PRPSAP1, PTGES3, PTPN3, PWWP3A, RAB13, RAB25, RAB40B, RAD23B, RAPGEF2, RBMS1, RCN2, RDX, RGCC, RIDA, RIPK4, RNF130, RPIA, RUNX1, RXRA,
SCD, SCGB1A1, SCN3A, SCNN1A, SCO2, SEC14L1, SERPINA1, SET, SFTPA2, SFTPB, SFTPC, SIK1, SIRT3, SLC1A5, SLC22A4, SLC34A2, SLC35E2B, SLC6A14, SMARCD3, SOX4, SPAG5, SPINT1, SRSF4, ST6GALNAC2, STAR,
STARD13, STAT1, STK24, STOM, STOML2, SULT1A1, TACSTD2, TAL1, TAP1, TARP, TBC1D9B, TBCD, TFAP2C, TFPI, TFRC, TGFB1, TKT, TMC5, TMEM100, TMPRSS3, TNFAIP2, TNFSF10, TNNT1, TOP1, TPBG,
TPM2, TRAM1, TRIP6, TSPAN8, TUBGCP3, U2AF1, UBE2G2, VPS28, VPS51, VTI1B, VWF, WWC1, WWC2, XPO7, XRCC6, YBX3, ZBED2, ZC3H13, ZNF106

Down-regulated or lower (247):
S100A2, PHYH, FABP1, PDCD10, TGFBI, FABP4, QDPR, CTSK, POLG2, HMGCS1, DACH1, STK26, RNF128, CCN3, IFT25, PIK3CD, SEMA5A, SLAMF1, ALDH1A2, PLAT, CD164, PCK1, APMAP, DNAJB9, ISG20,
ATP2B1, TYR, RPA3, ECI2, PDCD4, TM4SF1, CYFIP2, PMEL, LRP2, LRRN3, NCAM1, IFI27, KANK1, CXCL5, FIS1, CEMIP, NDUFB1, FZD2, TCL1A, LGALS4, TIMM8B, CCDC90B, CD22, DNAJC12, CXADR,
TGFBR3, TOX3, ARMCX6, ACKR1, SERPINE2, TCF4, PDGFD, PLOD2, ATP6V0E2, PLEKHB1, SERPINB2, MS4A1, PDZRN3, HMGCS2, UGT2B17, COX7B, GCA, KRT6A, ARMCX2, RAB32, SRPX, PLAAT1, GSTT1, LPAR1, LEF1,
STX8, EPB41L3, MGAT2, NID2, PLXNC1, FAP, MCUB, DCLK1, E2F2, BAG2, PRKACB, PLAGL1, GNG12, TFF3, VPREB3, FSTL1, CEP170, MAD1L1, ZNF91, CAVIN3, STMN2, ALCAM, CEP57, LY6G6D, SCGB2A2,
BEX1, TPSAB1, DERA, FBN2, SMARCA1, SESN1, LIPG, AGT, GNG11, COL4A5, QSOX1, GATM, MMP3, PCP4, UVRAG, NSL1, AGA, TMEM255A, CPB1, ACAA2, LRRC15, SPINK1, QPCT, ZIC1, TICAM1,
SCGB1D2, SEC23B, SPINK4, LY86, GLIPR1, COL9A2, ATP5F1E, FUT8, STK10, SF3B5, KIF1A, PIGB, RPS27L, CD79B, OAS1, HTATIP2, KCNE4, HLA-DRA, TIMP3, LXN, DIPK1A, SOX11, BBOX1, GPR137B, SLC46A3,
TTC39A, MAP7, GPR18, CLCA1, AZGP1, NOX4, PTER, HLA-DPA1, LGR5, FAM114A1, ATP10D, S100A7, LYRM1, TXNDC9, GRIA2, GNAS, LPXN, CX3CR1, HEBP2, PEG10, CD52, COMMD8, AP1S2, COX17, TIMP4,
IFIT1, ANK2, CITED1, ADI1, PAX5, WASHC4, TMEM158, SUPV3L1, LGALS3BP, FCMR, SRGN, GGH, LSP1, INSM1, VPS35, LYRM4, SCG5, LTB, BET1, PFDN4, EVI2A, TMEM126B, TYRP1, ATP8A1, KCNJ16,
LRRC8D, UBL5, FKBP11, IGFBP6, TPSB2, HSPA2, TUBB2B, FCGBP, WIPF1, TKTL1, GOLGA8H, HOPX, SLC38A1, SEMA3C, DCT, ABCB1, GPM6B, CST7, ZCCHC24, TRAF5, FBLN5, CREM, CHGB, PDGFRL, NSG1,
TG, MATN2, NEFH, RAB38, ACAT1, MS4A6A, SPOCK1, CXCL14, MFAP5, GSAP, CD320, GTF2H5, PI3, OSBPL8, UCHL1, FAM162A, DEGS1, WASHC3, EFNB2, KRT20, CDH19, COX7A2
